# CPC017 A375 6H-lylamine hydrochloride-10.0

Organism: Homo sapiens
Source: Enrichr library LINCS L1000 Chem Pert
Set type: genes differentially expressed after treatment with a drug or compound
Resource: https://clue.io/

Up-regulated or higher (53):
- SLC30A10 (solute carrier family 30 member 10)
- SYK (spleen associated tyrosine kinase)
- SLC29A1 (solute carrier family 29 member 1 (Augustine blood group))
- RFX1 (regulatory factor X1)
- BMP7 (bone morphogenetic protein 7)
- DSG2 (desmoglein 2)
- RNASEH2A (ribonuclease H2 subunit A)
- BCL10 (BCL10 immune signaling adaptor)
- NOTCH1 (notch receptor 1)
- CDC20 (cell division cycle 20)
- BATF (basic leucine zipper ATF-like transcription factor)
- PLSCR4 (phospholipid scramblase 4)
- EMC7 (ER membrane protein complex subunit 7)
- HSD17B11 (hydroxysteroid 17-beta dehydrogenase 11)
- PHKB (phosphorylase kinase regulatory subunit beta)
- PODXL (podocalyxin like)
- OTUB1 (OTU deubiquitinase, ubiquitin aldehyde binding 1)
- CRISP1 (cysteine rich secretory protein 1)
- UTP25 (UTP25 small subunit processome component)
- RIMS2 (regulating synaptic membrane exocytosis 2)
- CDC40 (cell division cycle 40)
- PPIA (peptidylprolyl isomerase A)
- PTK2B (protein tyrosine kinase 2 beta)
- ARID5B (AT-rich interaction domain 5B)
- SNCA (synuclein alpha)
- IL6ST (interleukin 6 cytokine family signal transducer)
- RRAGA (Ras related GTP binding A)
- ADH5 (alcohol dehydrogenase 5 (class III), chi polypeptide)
- PLP1 (proteolipid protein 1)
- DICER1 (dicer 1, ribonuclease III)
- CBLL1 (Cbl proto-oncogene like 1)
- PLXNB1 (plexin B1)
- PLXDC1 (plexin domain containing 1)
- PLSCR2 (phospholipid scramblase 2)
- AASS (aminoadipate-semialdehyde synthase)
- SLC38A6 (solute carrier family 38 member 6)
- PTBP2 (polypyrimidine tract binding protein 2)
- ELK4 (ETS transcription factor ELK4)
- ALDH18A1 (aldehyde dehydrogenase 18 family member A1)
- PPFIBP2 (PPFIB scaffold protein 2)
- CDC45 (cell division cycle 45)
- IL22RA1 (interleukin 22 receptor subunit alpha 1)
- CACYBP (calcyclin binding protein)
- DEXI (Dexi homolog)
- C5 (complement C5)
- DNAH3 (dynein axonemal heavy chain 3)
- SPPL2B (signal peptide peptidase like 2B)
- ACSF2 (acyl-CoA synthetase family member 2)
- BCKDHB (branched chain keto acid dehydrogenase E1 subunit beta)
- PLS3 (plastin 3)
- B4GALT4 (beta-1,4-galactosyltransferase 4)
- DNAI2 (dynein axonemal intermediate chain 2)
- DSP (desmoplakin)

Down-regulated or lower (25):
- DPY19L2P2 (DPY19L2 pseudogene 2)
- FKBP4 (FKBP prolyl isomerase 4)
- FGA (fibrinogen alpha chain)
- ENPP1 (ectonucleotide pyrophosphatase/phosphodiesterase 1)
- GP2 (glycoprotein 2)
- C2 (complement C2)
- ASB4 (ankyrin repeat and SOCS box containing 4)
- TMEM230 (transmembrane protein 230)
- HLA-DRA (major histocompatibility complex, class II, DR alpha)
- ITCH (itchy E3 ubiquitin protein ligase)
- CTNND1 (catenin delta 1)
- AHCYL2 (adenosylhomocysteinase like 2)
- QTGAL (queuosine-tRNA galactosyltransferase)
- TNIP1 (TNFAIP3 interacting protein 1)
- CDC14B (cell division cycle 14B)
- ITIH4 (inter-alpha-trypsin inhibitor heavy chain 4)
- APMAP (adipocyte plasma membrane associated protein)
- FAM234B (family with sequence similarity 234 member B)
- VGLL4 (vestigial like family member 4)
- EIF5A (eukaryotic translation initiation factor 5A)
- POP4 (POP4 ribonuclease P/MRP subunit)
- NOP14-AS1 (NOP14 antisense RNA 1)
- EED (embryonic ectoderm development)
- ATXN1 (ataxin 1)
- CPOX (coproporphyrinogen oxidase)
